GATA1 DELTAN MUTATION MOUSE GSE2433 CREEDSID GENE 980
Mus musculus, Enrichr library TF Perturbations Followed by Expression

Study: GSE2433
Set type: genes differentially expressed after knockdown, knockout, mutation or overexpression of the named gene
Resource: http://www.ncbi.nlm.nih.gov/geo/

Up-regulated or higher (272):
Abca1, Adat2, Adcy7, Adgre1, Adgrg1, Aldoa, Alox5, Alox5ap, Ampd2, Apoc1, Apoc2, Apoe, Asns, Atf3, Bex3, Birc5, Bmp2k, Bnip3, Bnip3l, Btg1, Btg2, C1qa, C1qc, Camp, Ccl4,
Ccnb2, Ccng2, Ccnl1, Ccrl2, Cct2, Cct7, Cd14, Cd44, Cd47, Cd52, Cd72, Cd74, Cd81, Cd83, Cd9, Cdkn2d, Cebpb, Cish, Cited2, Cks1b, Clic4, Clint1, Clu, Cmas, Copz1,
Cox7a2l, Crip1, Csrnp1, Ctse, Ctsl, Cx3cr1, Ddx3x, Depdc1b, Dstn, Dusp1, Dusp2, Dusp5, Eef1a1, Eef1a2, Eef1b2, Eef2, Egln3, Egr1, Eid1, Eif1, Eif3e, Eif3f, Eif3k, Eif4a2, Eif4ebp1,
Elane, Etfb, F2r, Fam162a, Fau, Fbxl5, Fermt3, Fos, Fosb, Fpr2, Fxyd5, Galk1, Gapdh, Gars1, Gas5, Gata1, Glrx, Gpx4, Grina, Gtf2e2, H1f0, H2az1, H3c3, Hacd4, Hemgn,
Herpud1, Idi1, Ier2, Ifi44, Ifi44l, Ifitm2, Ifitm3, Il1b, Il5, Ilk, Impdh2, Irag2, Isca1, Itga2b, Itgb2, Itgb3, Junb, Jund, Klf2, Lat, Lbr, Lcn2, Ldha, Lgals9, Lpcat3,
Ltf, Man2b1, Marcksl1, Mcl1, Mettl9, Mif, Mki67, Mmp9, Mpl, Mrpl24, Mthfd2, Mtmr9, Mxi1, Myadm, Naca, Nars1, Ndufa6, Ndufv3, Neat1, Nedd4, Nfe2, Nfkbia, Nfkbiz, Nkg7, Nr4a1,
Nrgn, Oaz1, Olfm4, P4ha1, Paics, Pdcd4, Pdk1, Pgam1, Pgk1, Picalm, Pigq, Pim1, Pkm, Pla2g4a, Pla2g7, Plek, Plin2, Polr1d, Ppif, Ppp1r15a, Prdx5, Prelid1, Prkar2b, Psat1, Psph,
Ptgr1, Pttg1, Pygl, Rab11a, Rabac1, Rap1a, Rap1b, Rbpj, Rbpms2, Rgs10, Rgs18, Rilpl2, Zfp36, Rpl10, Rpl10a, Rpl11, Rpl13, Rpl13a, Rpl14, Rpl15, Rpl17, Rpl18, Rpl18a, Rpl21, Rpl22l1,
Rpl23a, Rpl26, Rpl27, Rpl27a, Rpl28, Rpl32, Rpl34, Rpl35a, Rpl36, Rpl36al, Rpl36a, Rpl37a, Rpl38, Rpl5, Rpl6, Rpl7, Rps10, Rps11, Rps13, Rps14, Rps15, Rps18, Rps21, Rps23, Rps27a, Rps7,
Rps8, Rsu1, S100a11, S100a6, S100a8, S100a9, Sars1, Selenbp1, Serinc3, Serp1, Serpinb2, Sfr1, Slc16a3, Slc25a11, Slc2a1, Slc2a3, Slc35d3, Smim14, Smim3, Snhg6, Snhg8, Sord, Stard10, Stard4, Stx16,
Tbxas1, Tcp11l2, Tecr, Tgfbi, Thbs1, Tmem40, Tnfaip3, Tomm20, Tpi1, Treml1, Trib3, Trim25, Tspan14, Tspan32, Ubald2, Uqcrh, Vps28, Xist, Xpnpep1, Ypel3, Zfp36l1

Down-regulated or lower (258):
Anpep, Lcp1, Hspe1, Ranbp1, Aven, Man1c1, Sh3bgrl3, Cxcr4, Cdkn1c, Degs1, Rps6ka1, Tfrc, Cdk4, Mrps18b, Srgn, Oxct1, Lamp1, Dek, Rrs1, Bri3, Cd5l, Nme2, Ctsb, Msrb1, Cbfb,
Mfge8, Anxa5, Nceh1, Ctsg, Hacd1, Pebp1, Ybx1, GVINP1, Eif5a, Gzmb, Ap3s1, Lilrb4a, Cd180, Hint1, Bzw1, Tmem14c, Gclc, Vps26a, H3f3b, Cst7, Clptm1l, Dcaf13, Lpar6, Smdt1, Actb,
Anxa3, Srsf9, Med18, Ctsz, Ybx3, Spi1, Tor1aip1, Cd34, Igfbp4, Sumo2, Penk, Glud1, Lipa, Atp6v1a, Hspa8, Atp6v1c1, Gpr160, Arpc2, Atp6v0d1, Utp20, B2m, Gng12, Rnpep, Cndp2, Clec5a,
Atp6ap2, Cic, Idh1, Rgs19, Ccdc92, Rnh1, Tnf, Lmo2, Ndufa13, Sdhb, Myo1f, Hmgn1, Cd36, Fabp5, Rsad2, Cebpa, Arpc4, Tfec, Il1rl1, Rplp1, Anapc13, Vim, Prtn3, Slc25a5, Gsto1,
H2ax, Rnaseh2b, Mtm1, Polr2l, Chchd4, Atp6v0b, Mrpl40, Atp5f1a, Hnrnpa2b1, Atic, Ppib, Csf2rb, Rpia, Timm23, Lgals3, Prdx1, Ywhab, Calr, Ppan, Maz, Gpnmb, Ubc, Hnrnpu, Fes, Stmn1,
Ankrd13a, Pa2g4, Arl8b, Coxfa4, Cstb, Fnip2, Rps29, Tma7, Cd48, Irf8, Hexb, Cnn2, Psap, Mtch1, Gnb2, Polr2a, Arhgdia, Srrt, Nme1, Ppbp, Cfl1, Psmb10, H2bc4, Mogs, Ms4a3, Nt5dc2,
Nrros, Efhd2, Arf5, Nr2f6, Coro1b, Emb, Arhgdib, Hspd1, Sf3b6, Hmga2, Lamtor1, Cnih1, Fen1, Arl6ip1, CSF2RBP1, Mpo, Abca4, Hmgb1, C1qbp, Hnrnpab, Myo1g, Hdc, Ran, Selplg, Cacybp,
Gpx1, Lpl, Atp5mc3, Macroh2a1, Gusb, Pabpc1, Fcer1g, Mapkapk2, Tomm6, Set, Ptma, Lsm4, Ifitm1, Srm, Atp6v0e, Eif4a1, Ddx39a, Ctsd, Trim28, Pcna, Gns, Gnai2, Rps27l, Gnl3, Rragc,
Pno1, Slc25a45, Atp6v0c, Prg2, Sgk1, Litaf, Fabp4, Emp3, Scin, Eif3b, Dusp6, Tomm5, Tuba1b, Actg1, Fth1, Pnp, Cd69, Uqcrb, Tyrobp, Tusc1, Rnf128, Atp5f1b, Mpeg1, Ctss, Ccl2,
Atp1b3, Vamp8, Plac8, Abracl, Lamtor4, Eif4g1, Stx5a, Tmsb10, Fasn, Igf1, Rexo2, Bag1, Akr1a1, Txn2, Asah1, Cotl1, Pgd, Mapkapk3, Erp29, Ppia, Cpa3, Lgals1, Clec7a, Sat1, Rpgrip1,
Egln2, Soat1, Pld3, Flna, Cyba, Cmtm7, Gabarap
